Organism: Rattus norvegicus
Source: Enrichr library DrugMatrix
Set type: genes differentially expressed in rat or human cells and tissues after a compound
Resource: https://ntp.niehs.nih.gov/drugmatrix/

Up-regulated or higher (341):
Abcb11 Abhd2 Acaa2 Acadm Acd Acsl4 Acta2 Adi1 Ahcy Akr1a1 Akr1c14 Alcam Aldh3a2 Ankrd13c Apcs Apoa2 Apoa5 Apoc1 Apoe Arf4 As3mt Asgr1 Asgr2 Atad3a Tat
Atp5f1c Atp5f1d Atp5mc3 Atp5pb Atp5po Avpr1a Bckdhb Bola3 Bpnt1 Btbd1 Btf3 Bud23 Bud31 C18h18orf32 C1qa C1qbp Calm2 Camk1 Camk2g Canx Cavin3 Ccdc43 Ccdc47 Ccl6 Cd14
Cd1d1 Cdc50a Cdo1 Cdv3l1 Cept1 Cfap20 Chchd3 Chd8 Chmp5 Cldn3 Clpx Cltc Cmbl Cmpk1 Cnot10 Cnot7 Cpt1a Crem Csrp1 Ctsh Ctsl Cyb5a Cycs Cyp1a2 Cyp2c22
Cyp3a18 Cyp3a23-3a1 Cyp7a1 Ddx1 Ddx27 Decr1 Dnaja2 Dnajc15 Dohh Dpyd Dpys Dram2 Dynll2 Ece1 Eif2s1 Eif4a1 Eif4e Eif4e2 Eif5 Eif5b-ps1 Ephx2 Erlin1 Etf1 Ethe1 F10
Fabp1 Fam98a Fbp1 Fbxw11 Fbxw5 Fth1 Fyttd1 G0s2 Gars1 Gch1 Gckr Gdi2 Ggh Gk Glod5 Glul Gnmt Grpel1 Gspt1 Gstt3 Gtf2b Gtf2h5 Hacl1 Hadh Hadhb
Hao2 Havcr1 HIST1H4B Hmga2 Hmgn1 Hnrnpk Hprt1 Hsbp1 Hsd17b10 HSD3B Hspe1 Immt Insig2 Ipo7 Isca2 Itih3 Itpa Jtb Kctd6 Kdelr2 Kgd4 Kynu Lamtor2 Lcat Ldha
Ldhal1 LOC120101643 LOC302085 LOC679725 Lrig3 Lsm5 Lypla2 Mal2 Map2k5 Marchf6 Mat1a Mif Minpp1 Mlycd Mrpl15 Mrpl17 Mrpl30 Mrpl32 Mrpl42 Mrpl43 Mrpl53 Mrps30 Mrps33 Mrps35 Mrps7
Myh9 Ndfip1 Ndufa5 Ndufb11 Ndufb5 Ndufb8 Ndufs6 Nek6 Nek7 Nfe2l2 Nifk Ninj1 Nipsnap3a Nlgn2 Nme2 Nob1 Nop58 Npm1 Nufip1 Nupr1 Osbpl9 P4hb Pacc1 Pah Papss2
Pcbp1 Pdcd2 Pecr Pef1 Pemt Perp Pfdn1 Pfkfb1 Pgcka1 Pgk1 Pgrmc1 Phb2 Plpbp Plpp5 Pnpla2 Pold4 Polg2 Pon2 Popdc2 Ppcs Ppp2ca Prcp Prkag1 Psma2 Psma4
Psma5 Psma6 Psmb2 Psmc2 Ptcd3 Tep1 Ptpn2 Pttg1ip Pum3 Pxmp2 Pxmp4 Rab5if Rad23b Ran Rbbp7 Rbis Rbm8a Rbp1 Rdh7 RGD1561181 RGD1563521 Rheb Rnase4 Rnasek Rnaset2
Rnf130 Rnls Rpl10 Rpl10a Rpl12 Rpl13a Rpl21 Rpl23 Rpl32 Rps10 Rps11 Rps19 Rps20 Rps3a Rps5 Rps6 Rps8 Rpsa Rsl1d1 Sars1 Scp2 Sdf4 Sds Sec22b Sec23b
Selenof Selenop Selenow Sephs2 Serbp1 Serpina3c Serpina3m Shfl Slc2a2 Slc3a2 Slc40a1 Smim14 Smim7 Snrnp27 Snrpb Snrpel1 Snw1 Son Sqor Srm Srsf11 Ssr2 Stard10 Stbd1 Stt3b
Sult1a1 Sult1e1 Sypl1 Tars1 Tbce Tceal8 Tcp1 Timm13 Timm23 Timm8a1 Tm4sf4 Tmed2 Tmed7 Tmed9 Tmem176a Tpt1 Tram1 Trappc13 Tsku Ttc1 Tubb4b Uba2 Ube2b Ubl3 Ubqln1
Upb1 Uqcrc2 Uqcrh Vangl1 Vdac2 Vdac3 Vegfa Vmp1 Washc3 Wbp2 Wdr12 Wdr77 Yipf5 Zc3h15-ps3 Zfand6 Zfp598

Down-regulated or lower (259):
Acad8, Nit1, Acss2, Psmb4, Mvd, Akr1d1, Tsc22d1, Bnip3l, Ces1c, Arap1, Galnt11, Baat, Proc, Serping1, Sdc2, Depp1, Rmnd5a, G6pc1, Grhpr, Itm2c, Adh1c, Ddc, Shmt2, Alad, Uso1,
Rps17, Cpb2, Amfr, Cyp2a2, Ypel3, Adra1b, Pon1, Cyp2c6, Fads2, Smad5, Slpi, Ces1e, Aox1, Ppa1, Nr1h4, Pc, Copz1, Acox2, Rida, Prkaa2, Mbd3, Gdf15, Macrod1, Ang, Isoc2b,
Llph-ps1, Fmo5, Npc2, Pck1, Taldo1, Nr0b2, Fcna, Khk, Nsdhl, Slc25a33, Sc5d, Luc7l2, RGD1309362, Alas2, Spp2, Maob, Slc25a30, Tmem256, Hsd17b6, Fasn, Tmem205, Mrpl4, Alb, Stat2, LOC685548,
Slc22a7, Ugdh, Bri3, Psme4, Cdh1, Col18a1, Ghdc, Ftcd, Eci3, Vtn, Os9, Urod, Slc19a2, Serp1, Asic3, Pdia4, Acadvl, Cp, Cope, Kmt2b, Gsta2, Ccs, Hspb3, Rai14, Serpina3n,
Hsd17b2, Ndel1, Sdhb, Herpud1, Numb, Naxe, Arhgef19, Cfi, Osgin1, Stmp1, Iars1, Slc22a18, Msmo1, Sdf2l1, Cideb, Mvk, Comt, Akr7a3, Sert1, Tacr1, Ebp, Mcee, Itih4, Lipc, Slc38a3,
Ppp4r3a, Dhrs1, Abhd14b, Hacd2, Sae1, Creg1, Ugt2b15, Tmem14c, Jade1, Amacr, Azgp1, Mtarc2, Samm50, Acly, Bkgd, Csad, Tmem223, Prodh2, Lypla1, Tyrobp, Pnp, Kcna2, Ivd, RT1-Da, Ugp2,
Tcea3, Pts, Slc6a13, Pdia3, Mtarc1, Trap1, Srd5a1, Pfdn5, Optn, Rpl35a, C13h1orf115, C9, Ehhadh, Gc, Mgat4b, Acp3, Gsta3, Ca3, Ttn, H1f0, Tmem53, Mrps5, Cops9, Fh, Hpn,
Dgat2, Nme3, Txndc15, Pmvk, Cisd1, Serpind1, Acsl1, Srsf5, Ephx1, Cpeb4, Selenbp1, Zfp36l1, Tmem50a, Carhsp1, Mgst1, Rpl6, Orm1, Ctsc, Psmb7, Mrps18b, Atp5mc2, Serpina10, Pklr, Psmb10, Trappc6a,
Tst, Dcxr, Aldh6a1, Enpp2, Cpq, Cyp2e1, Slco2b1, Fgb, Ankrd46, Adh4, Ndufv2, Iah1, Rpl39, Gucy1b2, Gbe1, Cxcl12, Slc39a4, Fads1, Hrg, Fahd2a, Tnf, Ostf1, Bcas2, Stac3, Gda,
Usp3, Idi1, C4bpa, Cyp4f6, Slc10a1, C3, Atp5f1a, Rnf139, Swi5, Plg, Crot, Lrp1, Pbld1, Prph, Fcgrt, Slc37a4, Rfc1, Atp6v0b, Cyp2c11, Sult2a1, C1qc, Plpp3, Abcc6, Pgap6, Tpsb2,
Cyp51, Psmb3, RGD1565157, Cd302, Ibsp, Adtrp, Pccb, Klc4, Fabp7

Set: Hydrazine-45 mg/kg in Water-Rat-Liver-0.25d
